Set: CPC010 VCAP 6H-BRD-K53932786-10.0
Species: Homo sapiens
Database: Enrichr library LINCS L1000 Chem Pert
Set type: genes differentially expressed after treatment with a drug or compound
Resource: https://clue.io/

Up-regulated or higher (72):
- GABRB3 (gamma-aminobutyric acid type A receptor subunit beta3)
- KLRC3 (killer cell lectin like receptor C3)
- BBS9 (Bardet-Biedl syndrome 9)
- ARHGAP35 (Rho GTPase activating protein 35)
- HDGFL3 (HDGF like 3)
- MVB12B (multivesicular body subunit 12B)
- RFC2 (replication factor C subunit 2)
- SMYD3 (SET and MYND domain containing 3)
- PRCP (prolylcarboxypeptidase)
- LINC00472 (long independently transcribed non-coding RNA 472)
- FGF5 (fibroblast growth factor 5)
- AURKA (aurora kinase A)
- BAP1 (BRCA1 associated deubiquitinase 1)
- CBLL1 (Cbl proto-oncogene like 1)
- UBQLN2 (ubiquilin 2)
- NOX4 (NADPH oxidase 4)
- JPT2 (Jupiter microtubule associated homolog 2)
- NOSIP (nitric oxide synthase interacting protein)
- APOE (apolipoprotein E)
- HSD17B11 (hydroxysteroid 17-beta dehydrogenase 11)
- C3 (complement C3)
- NABP1 (nucleic acid binding protein 1)
- SLC25A13 (solute carrier family 25 member 13)
- HINT1 (histidine triad nucleotide binding protein 1)
- CEP72 (centrosomal protein 72)
- COL8A2 (collagen type VIII alpha 2 chain)
- KXD1 (KxDL motif containing 1)
- HDAC6 (histone deacetylase 6)
- ADH5 (alcohol dehydrogenase 5 (class III), chi polypeptide)
- SNCA (synuclein alpha)
- RNMT (RNA guanine-7 methyltransferase)
- BNC2 (basonuclin zinc finger protein 2)
- PDE4DIP (phosphodiesterase 4D interacting protein)
- DICER1 (dicer 1, ribonuclease III)
- IL6ST (interleukin 6 cytokine family signal transducer)
- NRP2 (neuropilin 2)
- ABCD3 (ATP binding cassette subfamily D member 3)
- ICAM3 (intercellular adhesion molecule 3)
- GPD2 (glycerol-3-phosphate dehydrogenase 2)
- LSM14A (LSM14A mRNA processing body assembly factor)
- IL22RA1 (interleukin 22 receptor subunit alpha 1)
- C2CD5 (C2 calcium dependent domain containing 5)
- AASS (aminoadipate-semialdehyde synthase)
- EN1 (engrailed homeobox 1)
- BAG4 (BAG cochaperone 4)
- TRAM2 (translocation associated membrane protein 2)
- RHOV (ras homolog family member V)
- FBXL12 (F-box and leucine rich repeat protein 12)
- CTF1 (cardiotrophin 1)
- P4HTM (prolyl 4-hydroxylase, transmembrane)
- PRNP (prion protein (Kanno blood group))
- TCF12 (transcription factor 12)
- SORBS3 (sorbin and SH3 domain containing 3)
- CCL25 (C-C motif chemokine ligand 25)
- REEP5 (receptor accessory protein 5)
- RBM15B (RNA binding motif protein 15B)
- LEPR (leptin receptor)
- ANP32A (acidic nuclear phosphoprotein 32 family member A)
- SYNGR3 (synaptogyrin 3)
- CALU (calumenin)
- GPR31 (G protein-coupled receptor 31)
- EDEM3 (ER degradation enhancing alpha-mannosidase like protein 3)
- ZBTB3 (zinc finger and BTB domain containing 3)
- APPBP2 (amyloid beta precursor protein binding protein 2)
- PIGF (phosphatidylinositol glycan anchor biosynthesis class F)
- HUS1 (HUS1 checkpoint clamp component)
- DTNB (dystrobrevin beta)
- ADAMTS7 (ADAM metallopeptidase with thrombospondin type 1 motif 7)
- HOMER2 (homer scaffold protein 2)
- GPR137 (G protein-coupled receptor 137)
- ASRGL1 (asparaginase and isoaspartyl peptidase 1)
- MNAT1 (MNAT1 component of CDK activating kinase)

Down-regulated or lower (20):
IQGAP1, COPB2, NR3C1, STAT5B, CFAP68, PLS1, OXCT1, ADK, STX4, CUL3, CCDC144A, ALOX5, MARCKS, INF2, TBX10, CUL4B, AGER, NR3C2, ING1, DNAH3
